# CPC002 HCC515 24H-pkc-412-10.0

Organism: Homo sapiens
Source: Enrichr library LINCS L1000 Chem Pert
Set type: genes differentially expressed after treatment with a drug or compound
Resource: https://clue.io/

Up-regulated or higher (99):
TAX1BP1, BTBD2, PROS1, EPOR, ALPG, DST, CYP2E1, ATF4, EI24, DMRT1, TP53, GAR1, LINC03124, KCNMA1, ALOX5AP, PKP3, SMC1A, HTR5A, CCDC22, TRIM13, ARHGEF3, FGA, LAPTM4A, BCL7C, RAD50,
ITGA5, HCCS, ING1, ELAVL1, HIGD1B, COL19A1, CDHR1, RPAP1, SYNE2, CBLL1, INF2, ACSF2, SPACA9, CFLAR, ASMT, CEBPD, CCNA2, CAPN10, C6orf120, KBTBD11, FRS2, PNP, APOBEC3A, ELP4, AKAP13,
CFH, LSM14A, FAM174C, TBC1D31, STK10, RBMS1, CRH, ALDH1L1, COX7A2, ATP6V0E1, AKR1C2, RTN3, CLCNKB, CACNG5, CALD1, CRBN, SLC25A46, GABBR2, PTK2B, ASRGL1, DTL, AMDHD2, EDEM3, CCR3, GLO1,
RNF34, DEFB1, ABI2, NOL3, EZH1, MPC2, HIGD2A, DPM2, TM4SF1, P4HA2, ESRRB, TMEM97, CAV2, WSB1, EEF1D, ICAM2, TAF1A, CGA, CLEC4A, DNAJA2, WIPF2, ADA, METTL4, CYP1A2

Down-regulated or lower (176):
ACTB, ADAMTS7, ADCK2, ADCY1, ADGRA2, ADGRE3, ADH5, ADRB2, AEBP1, AGGF1, ALAD, ALOX12, ALOX12B, ALX3, AMD1, AMH, ANKHD1, ANKRD36BP2, ANXA3, AP1M2, AP4S1, APAF1, APOA1, APP, AQP1,
ARAP3, ARFGEF2, ARHGAP26, ARL1, ARL2, ASB1, ATP5MJ, ATP6V1D, ATRX, BBIP1, BCL2, BCL6, BCLAF1, BGN, BICD2, BMP1, BSPRY, BTBD7, BTD, BZW1, CACNB1, CACNG1, CACYBP, CALU, CASP3,
CCDC33, CCDC40, CCL5, CCNP, CD55, CDC16, CDC42EP3, CDKL5, CDKN2A, CEACAM7, CENPS, CES3, CETP, CHD9, CHI3L1, CHRNA4, CHST3, CIAO3, CILP, CLDN9, CNOT4, COBLL1, COL10A1, COL4A6, COL5A1,
COPE, COX5B, CPNE6, CRK, CRNN, CTDP1, DAXX, DCAF6, DCAKD, DDOST, DDX28, DEGS1, DSCC1, DUSP3, E2F3, EED, EGFR, EHBP1, EHMT1, EIF4EBP1, ELMO1, EPO, FGFR2, FOLH1, FTCD,
FUBP1, FUT2, FUT9, FXYD3, FXYD5, GABBR1, GABRG2, GDF2, GFI1B, GGTLC2, GK, GMIP, GMNN, GNB3, GPATCH3, GPX7, GRIA3, GUCY1A2, GYG2, H2AC4, H2AC6, H2AC8, HAMP, HCN2, HIF1AN,
HLA-DMA, HMGCS1, HNRNPC, HROB, IDH3G, IER3IP1, IL1B, JMJD6, KDELR2, KHDC4, KIAA0509, KIF14, KNL1, LAGE3, LDAH, LINC00574, LINC01565, LSR, MACF1, MAP2K7, MAPKAPK5, NUDT21, OXCT1, PAFAH1B3, PIGB,
PLEKHH3, PRKACA, PSME2, PUF60, PXN, QTMAN, RAB31, RFX5, RPL39L, RXYLT1, SACK1E, SATB1, SH3BP5, SKIC2, SLC37A4, TFDP1, TGFBR2, TIMM17B, TNIP1, TRAM2, TSPAN4, TXNL4B, UBE3B, UBE3C, XBP1,
ZC2HC1C
